GSE128730 7 V 2 NERATINIB HUMAN
Homo sapiens, Enrichr library RummaGEO DrugPerturbations 2025

Study: GSE128730
Set type: genes differentially expressed after treatment with a drug or compound
Resource: https://rummageo.com/

Up-regulated or higher (1744):
A4GALT, ABCA1, ABCA10, ABCA12, ABCC3, ABCD4, ABCG1, ABHD17C, ABHD4, ABL1, ABLIM1, ABRACL, ABTB2, ABTB3, ACAA2, ACD, ACKR3, ACOT11, ACSL5, ACSS1, ACSS2, ACVR1B, ADAMTS15, ADAMTS7, ADAMTS9,
ADAR, ADAT1, ADGRA3, ADGRF1, ADGRG1, ADIRF, AFAP1, AFAP1L2, AGA, AGO1, AGO4, AGR2, AHCYL2, AHNAK2, AHR, AIG1, AKAP13, AKAP9, AKNA, ALDH1A3, ALDH3A1, ALDH3A2, ALDH3B1, ALOX5AP, ALPG,
ALPP, ALS2CL, AMER1, AMIGO2, AMOTL1, AMPD3, AMZ1, ANGEL2, ANK3, ANKEF1, ANKHD1, ANKRD10, ANKRD13B, ANKRD13D, ANKRD65, ANKS6, ANO1, ANO9, ANOS1, ANTXR1, ANXA3, ANXA8L1, AOPEP, AP3B2, AP3S2,
APLP2, APOBEC3B, APOL1, APOL2, APOL6, AQP3, ARAP3, AREL1, ARF5, ARFGEF3, ARHGAP1, ARHGAP24, ARHGAP26, ARHGAP32, ARHGAP42, ARHGAP8, ARHGDIB, ARHGEF10L, ARHGEF11, ARHGEF19, ARHGEF3, ARHGEF35, ARHGEF37, ARHGEF40, ARHGEF5,
ARID1A, ARID1B, ARID3B, ARID5B, ARK2C, ARL4C, ARNT2, ARPC1A, ARPC4-TTLL3, ARPIN-AP3S2, ARRDC3, ARRDC4, ARSD, ARTN, ASAP2, ASNS, ASS1, ASTN1, ATAD2B, ATF3, ATF4, ATG13, ATG2B, ATG7, ATL1,
ATMIN, ATOH8, ATP1B1, ATP2B4, ATP2C2, ATP9A, ATXN7L1, ATXN7L3B, AUTS2, B2M, B3GNT3, B3GNT5, B3GNT7, B4GALNT2, B4GALT1, BACE2, BACH2, BAIAP2L1, BAMBI, BARX2, BAZ2B, BBS1, BCAM, BCAS3, BCL11B,
BCL2L11, BCL3, BCR, BDKRB2, BICDL1, BICDL2, BICRAL, BIRC3, BIRC7, BLCAP, BLTP2, BMF, BMP1, BMP2, BMP4, BPTF, BRCA1, BRD1, BRD10, BRD3, BRK1, BSCL2, BSPRY, BTBD6, BTG1,
BTG2, BUB1B-PAK6, BUD31, C14orf132, C1orf116, C1orf226, C1orf74, C1QTNF1, C1QTNF6, C1R, C1RL, C22orf23, C2CD2, C2orf68, C3, C5, C6orf132, C6orf141, CA2, CABLES1, CABLES2, CACHD1, CACNA2D3, CACNB3, CACNG4,
CACNG7, CADM1, CADM4, CAMK1D, CAMK2N1, CAPN1, CAPN12, CARD11, CARD6, CARD9, CARS1, CASK, CASP1, CASP2, CASP6, CAV1, CBFA2T2, CBLL1, CBX5, CCDC120, CCDC146, CCDC191, CCDC57, CCDC71L, CCDC74B,
CCDC88C, CCDC97, CCL13, CCL2, CCM2, CCNJL, CCNL2, CCNYL1, CD24, CD274, CD276, CD55, CD74, CD82, CD9, CDC42BPG, CDC42SE1, CDC50B, CDCP1, CDH13, CDH15, CDK14, CDK19, CDK6, CDKAL1,
CDPF1, CEBPG, CEL, CELSR1, CELSR2, CERK, CFAP73, CFH, CGB7, CGB8, CGN, CGNL1, CHAC1, CHD6, CHEK2, CHKB, CHMP4B, CHST11, CHST15, CIB2, CIPC, CIRBP, CIZ1, CKMT1A, CKMT1B,
CLCF1, CLCN4, CLDN1, CLDN15, CLDN7, CLN6, CMIP, CMPK2, CNDP2, CNKSR1, CNKSR3, CNN2, CNOT12, CNTNAP2, CNTNAP3, CNTRL, COBLL1, COG3, COG5, COL16A1, COL17A1, COL1A2, COL22A1, COL27A1, COL4A5,
COL4A6, COL5A2, COL7A1, COL8A1, COMMD3, COQ4, CORIN, CORO2A, COX19, COXFA4L2, COXFA4L3, CPA4, CPAMD8, CPT1A, CPT1C, CRABP2, CREB1, CREB3L4, CRISPLD2, CRMP1, CRY2, CRYBG1, CRYL1, CSF1, CSNK1G1,
CSRNP2, CSRP2, CST3, CSTA, CTDSPL, CTNNBIP1, CTNND1, CTPS2, CTSA, CTSD, CTSH, CTSS, CUX1, CXCL1, CXCL16, CXCL3, CXCL6, CXXC5, CYB561A3, CYBC1, CYP1A1, CYP27A1, CYP27C1, CYP2S1, CYP4F12,
CYP4V2, CYYR1, DAAM1, DAB2IP, DACT1, DACT2, DAPK2, DAPP1, DCAF10, DCAF12, DCAF5, DCAF7, DCBLD1, DCLK1, DCUN1D2, DDB2, DDI2, DDIT3, DDIT4, DDR1, DDX39B, DDX3Y, DDX60, DENND2B, DENND4C,
DENND6B, DGLUCY, DHRS3, DHX34, DIAPH1, DIO2, DIP2B, DISP1, DLG1, DLL1, DLX2, DLX3, DLX5, DMPK, DNAJA4, DNAJB2, DNAJC2, DNAJC4, DNAL4, DNM1, DNMT3A, DNPEP, DPEP2, DPF2, DPYSL2,
DPYSL3, DSC3, DSCAM, DSE, DSG2, DSG3, DTD1, DTX2, DTX3L, DTX4, DUOX1, DUOX2, DUOXA1, DUS4L, DUS4L-BCAP29, DUSP10, DVL3, DYM, DYNLL2, DYNLT2B, DYRK1A, E2F3, ECH1, EDAR, EDARADD,
EDIL3, EEF1B2, EEIG1, EFEMP1, EFNA1, EFNA4, EFNB2, EFS, EGFR, EHF, EIF1, EIF2AK1, EIF2AK4, EIF3L, EIF4EBP2, ELAPOR2, ELF3, ELF4, EMC3, EME2, EN1, ENAH, ENC1, ENGASE, ENOSF1,
EPAS1, EPB41L1, EPCAM, EPHA1, EPHA4, EPHB2, EPHB4, EPHX3, EPN3, EPS8, EPS8L2, EPSTI1, ERAP1, ERAP2, ERBB2, EREG, ERGIC3, ERMAP, ERMARD, ERMP1, ERP27, ERV3-1, ESRP1, ETS2, ETV6,
EVL, EXOC3, EXOC6B, EYA2, F11R, F2R, F2RL1, FA2H, FAAH2, FAM107B, FAM120AOS, FAM13B, FAM193B, FAM20C, FAM219B, FAM222B, FAM227A, FAM89B, FANCD2, FANK1, FAR2, FAT1, FAT2, FAT3, FAXC,
FBLIM1, FBLN1, FBXL20, FBXO32, FBXO44, FCGRT, FERMT1, FGD3, FGD6, FGFBP1, FGFR2, FHDC1, FHIP1A, FKBP7, FKBP9, FLII, FLOT2, FMN1, FMNL2, FMNL3, FOCAD, FOXA1, FOXF2, FOXL1, FOXN1,
FOXN3, FOXO3, FOXP1, FOXQ1, FRAS1, FRK, FRMD4A, FRMD4B, FRMD8, FRMPD4, FST, FTH1, FURIN, FUT1, FUT2, FUT3, FXYD3, FXYD6-FXYD2, FYN, FZR1, GABARAP, GABARAPL1, GABRA3, GABRE, GALNT15,
GALNT3, GALNT5, GALNT6, GAREM1, GARS1, GATA3, GATA6, GATAD1, GBA2, GBP1, GBP2, GBP6, GCC1, GDA, GFPT2, GID8, GIPC2, GIT1, GJB2, GJB3, GJB5, GJB6, GLE1, GLG1, GLI3,
GLIPR2, GLUL, GLYAT, GNG2, GNG4, GOLGA1, GOLGA2, GOLGA7B, GOLIM4, GOSR1, GPAT2, GPAT3, GPC1, GPD2, GPR161, GPR39, GPR87, GPRC5B, GRB10, GRB7, GRHL1, GRHL2, GRK2, GSAP, GSDMC,
GSDME, GSN, GSTK1, GSTP1, GSTZ1, GTF2I, GTF3C5, H1-2, HACD4, HAUS1, HBP1, HCAR1, HCAR3, HDAC11, HDAC9, HDGFL3, HEBP2, HERC1, HES2, HEXA, HIC2, HILPDA, HINT2, HIVEP2, HLCS,
HMCN1, HOOK2, HOXA10, HOXA11, HOXA2, HOXA3, HOXA5, HOXA7, HOXA9, HOXB13, HOXB3, HOXB5, HOXB7, HOXB9, HOXD10, HOXD11, HOXD9, HR, HS3ST1, HS6ST1, HSPA1A, HTR1D, HTR7, HTRA1, HTRA3,
HUNK, IARS1, ICOSLG, ID1, ID2, ID3, IDH1, IDH2, IFI16, IFI27L2, IFI44, IFIT2, IFIT3, IFITM1, IFITM10, IFNGR1, IFNLR1, IFRD1, IFT22, IGBP1, IGF1R, IGF2, IGF2BP3, IGF2R, IGFBP6,
IGSF3, IGSF9, IL13RA1, IL17RE, IL1A, IL1B, IL1RAPL2, IL1RN, IL20RB, IL22RA1, IL4R, IMPDH1, INAFM2, INAVA, INHBE, INTS7, IQCE, IRAK2, IRF1, IRF2BP2, IRF2BPL, IRF5, IRF6, IRF8, IRGQ,
IRX3, ITGA2, ITGA3, ITGA6, ITGB4, ITGB6, ITGB8, ITPK1, ITPKB, ITPKC, IVL, JAG1, JAGN1, JCAD, JDP2, JHY, JMJD7, JMJD7-PLA2G4B, JMY, JOSD1, JPH2, JUP, KANSL1, KANSL1L, KCNJ15,
KCNJ5, KCNK2, KCNN4, KCNS3, KCTD15, KCTD3, KDF1, KDM2A, KDM4A, KDM5B, KDM5D, KDM6A, KDM6B, KHNYN, KIAA0040, KIAA0319L, KIAA1217, KIAA1549, KIAA1614, KIAA1671, KIDINS220, KIF13B, KIF21B, KIF3C, KIRREL1,
KITLG, KLF12, KLF3, KLF4, KLF5, KLF7, KLHL13, KLHL22, KLHL3, KLHL42, KLK10, KLK11, KLK5, KLK6, KLK9, KMT2E, KRCC1, KRIT1, KRT13, KRT14, KRT15, KRT16, KRT17, KRT6A, KRT6B,
KRT7, KRT80, KSR1, KYNU, L3MBTL3, LACC1, LAD1, LAMA4, LAMB1, LAMB3, LAMC2, LAMP1, LAMP3, LASP1, LCN2, LDLRAD3, LDLRAP1, LFNG, LGALS3BP, LGALS9, LHFPL3, LHX1, LIMD2, LIMK2, LIPG,
LITAF, LMBR1L, LMO4, LMO7, LOC102724023, LOC102724428, LONP1, LOXL4, LPAR1, LPCAT1, LPGAT1, LRATD1, LRATD2, LRP11, LRP12, LRRC1, LRRC75B, LRRC8A, LRRN1, LSM8, LTBP1, LTBP3, LUZP1, LYNX1, LYPD1,
LYPD3, LYPD6, LYPD6B, LZTS1, MAB21L4, MACC1, MACO1, MACROH2A1, MAF, MALL, MAMDC2, MAML1, MANBA, MAP2K6, MAP3K1, MAP3K4, MAP3K8, MAP7, MAPK10, MAPK11, MAPK13, MAPKBP1, MARCHF9, MARCKSL1, MARK2,
MARVELD3, MAST4, MAU2, MBD6, MCC, MCM9, MCOLN3, MCRIP1, MDFI, MDGA1, MDK, MED10, MED12, MED23, METAP2, MEX3A, MFAP2, MFSD6, MGA, MGAT5B, MGST1, MGST2, MICAL1, MICALL1, MID2,
MIDN, MIER2, MIMS2, MINDY4, MISP, MKRN2, MKRN2OS, MLLT3, MLLT6, MLYCD, MMAB, MMACHC, MMP10, MMP14, MMP2, MMP28, MN1, MNMIP1, MOB3B, MOB3C, MOCOS, MON1B, MOV10, MPG, MPHOSPH8,
MPP3, MPPED2, MPZL3, MRI1, MRNIP, MROH6, MSL3, MSRB2, MST1R, MSX2, MT1F, MTCL2, MTHFD1L, MTMR14, MTMR3, MTSS1, MTURN, MTUS1, MUC20, MUTYH, MVB12B, MX1, MXRA5, MYB, MYD88,
MYH14, MYO18A, MYO1B, MYO1D, MYO5B, MYO5C, MYZAP, NACAD, NAGK, NARS1, NAV1, NAV2, NBPF1, NBR1, NCBP1, NCKAP5, NCOA6, NCOA7, NCSTN, NDST1, NECTIN1, NECTIN4, NEDD4L, NEFL, NEFM,
NEIL3, NEK9, NELFCD, NENF, NF1, NFE2L1, NFIA, NFIB, NFIL3, NFKBIA, NFKBIZ, NGEF, NHS, NHSL1, NHSL2, NHSL3, NIBAN1, NID1, NINJ1, NIPSNAP3B, NIT2, NLGN4X, NLRX1, NMI, NMRK1,
NOX4, NPBWR1, NPC2, NPEPPS, NPIPB5, NQO1, NR6A1, NREP, NRG4, NRP2, NSMAF, NTF4, NTN4, NUDCD3, NUDT2, NUP210, NXN, OAS1, OAS3, OFD1, OGG1, OGT, OLFML2A, ONECUT2, OPN3,
OPTN, ORAI2, ORC5, ORMDL3, OSBPL10, OSR1, OTUD1, OVOL1, P2RY2, P4HA2, PABPC1L, PADI2, PALLD, PAPLN, PAPPA, PAQR7, PARD6G, PARP12, PARP14, PARP4, PARP8, PARP9, PATJ, PAX6, PBX1,
PBXIP1, PCDH1, PCDHGA6, PCDHGA7, PCDHGB1, PCDHGB6, PCDHGC3, PCED1B, PCLO, PCNX2, PCSK5, PCYOX1, PCYOX1L, PDCD10, PDE8A, PDGFA, PDGFB, PDHX, PDLIM1, PDXK, PDZD2, PEDS1, PER2, PERP, PFKFB2,
PGAP2, PGAP3, PGBD5, PGCKA1, PGLYRP4, PGPEP1, PHACTR2, PHF12, PHF2, PHF21A, PHGDH, PHLDA3, PHLDB1, PHLDB2, PIGM, PIGO, PIGS, PIK3C2B, PIK3IP1, PIK3R3, PIKFYVE, PIN4, PIP4K2B, PIR, PJA1,
PKP1, PKP2, PLA2G6, PLAAT3, PLAU, PLBD1, PLCG1, PLEKHA6, PLEKHA8, PLEKHG1, PLEKHG2, PLEKHG3, PLEKHG4B, PLEKHG6, PLEKHH1, PLEKHH2, PLEKHM3, PLPP2, PLPP6, PLXDC2, PLXNA2, PLXNB1, PLXNB2, PMEPA1, PML,
PMPCB, PMS2, PNKD, PNPLA4, PNPLA8, POLR2J, POLR2J3, POMZP3, PON2, PON3, POT1, POU2AF2, POU2F2, PPARG, PPIC, PPL, PPM1E, PPP1R15B, PRB3, PRDM1, PRDM2, PRDX2, PRDX5, PRG2, PRICKLE1,
PRKCG, PRKCSH, PRKX, PRMT2IP, PROC, PROCA1, PROM2, PRPF38B, PRPF40B, PRR14L, PRR15, PRRC2B, PRSS22, PRSS23, PRSS8, PSD3, PSD4, PSEN1, PSMC2, PSME1, PSPH, PTAFR, PTCH1, PTGES, PTGFRN,
PTGR1, PTGR3, PTGS2, PTHLH, PTK2B, PTPN13, PTPN14, PTPN3, PTPRK, PTPRU, PTTG1IP, PYGO2, R3HDM2, RAB11FIP4, RAB17, RAB25, RAB31, RAB3IP, RABGAP1L, RAET1L, RALGAPA2, RALGDS, RAP2B, RAPGEF1, RARG,
RASGRF1, RBBP4, RBBP8NL, RBFOX2, RBM28, RBM47, RBM4B, RBP1, RBPMS, RCAN1, RCC2, RCOR3, REL, RERE, RFFL, RFLNA, RFX3, RFX7, RGMA, RGPD1, RIN2, RINT1, RIPK4, RIPPLY3, RLN2,
RNASE3, RNASE7, RNASEH2A, RNASET2, RNF103-CHMP3, RNF135, RNF138, RNF144A, RNF144B, RNF152, RNF19B, RNF213, RNF223, RNF38, RNF43, RNF44, RNPEP, RORA, RP9, RPL17-C18orf32, RPL23, RPL23A, RPL28, RPL32, RPL39,
RPL9, RPS20, RPS4X, RPS4Y1, RPS6, RPS6KA2, RPS6KA6, RPS6KC1, RPUSD3, RSKR, RSL24D1, RSRP1, RTF1, RTKN, RTTN, RUNX1, RXRA, S100A10, S100A11, S100A14, S100A2, S100A9, S100PBP, SAA2, SAA2-SAA4,
SACK1B, SALL4, SAMD12, SAMD9, SAMD9L, SAP25, SAP30L, SBK1, SCAMP5, SCARA3, SCEL, SCNN1A, SCPEP1, SDK1, SDR16C5, SDR42E1, SDSL, SEC11A, SEC13, SEC14L2, SEL1L3, SELENON, SEMA3A, SEMA4B, SEMA4D,
SEMA5A, SERINC5, SERPINA1, SERPINB13, SERPINB2, SERPINB5, SERPINB8, SERPINB9, SERPINE2, SESN2, SESTD1, SETD5, SETDB1, SFRP1, SFT2D2, SGPL1, SGPP2, SH2D3A, SH3D19, SH3GL1, SH3GL3, SH3GLB2, SH3PXD2B, SH3RF2, SH3TC1,
SH3YL1, SHB, SHROOM2, SHROOM3, SIPA1L1, SIPA1L2, SIRPA, SIRT7, SIX4, SKAP2, SLC11A2, SLC12A2, SLC12A7, SLC15A2, SLC16A2, SLC18B1, SLC1A3, SLC1A4, SLC1A5, SLC22A3, SLC22A5, SLC25A13, SLC25A29, SLC27A2, SLC29A3,
SLC2A1, SLC2A10, SLC2A12, SLC35D2, SLC35E2B, SLC37A1, SLC37A2, SLC38A1, SLC38A2, SLC39A6, SLC3A2, SLC40A1, SLC44A1, SLC44A5, SLC49A4, SLC52A3, SLC6A11, SLC6A9, SLC7A1, SLC7A11, SLC7A5, SLC8B1, SLC9A7, SLC9D1, SLCO1B3,
SLCO3A1, SLFN5, SLIT2, SLIT3, SLPI, SLTM, SMAD2, SMAD3, SMAD6, SMAD7, SMARCE1, SMG7, SMIM29, SMOC1, SMOC2, SMOX, SMPD1, SMYD2, SNAI2, SNCG, SND1, SNX33, SOCS2, SOD2, SORBS2,
SORCS2, SORL1, SOS2, SOX13, SOX4, SOX7, SOX9, SPECC1L, SPG11, SPIN3, SPINT1, SPINT2, SPIRE2, SPOCD1, SPOCK1, SPOUT1, SPRR1B, SPRR2D, SPRYD3, SPTBN1, SPTBN2, SQSTM1, SRC, SRGAP2, SRP14,
SRPK2, SSBP2, SSH2, SSH3, ST14, ST3GAL1, ST6GAL1, ST6GALNAC2, STAP2, STARD5, STAT2, STAT3, STAT5A, STAT5B, STAT6, STEAP1, STEAP4, STIM1, STK24, STK38L, STK4, STMN3, STOML1, STON2, STRA6,
STS, STX17, SUCO, SULF1, SULF2, SULT1E1, SUN2, SUPT6H, SUSD6, SVIL, SYBU, SYK, SYNE2, SYNGAP1, SYNJ2, SYNPO, SYNRG, SYPL1, SYT12, SYT8, SYTL1, TAB3, TACSTD2, TADA2A, TADA3,
TAF1, TAGAP, TANC2, TATDN2, TAX1BP1, TBC1D13, TBC1D16, TBC1D2, TBC1D8, TBCK, TBL1X, TBX3, TCF12, TCF7, TCF7L1, TCHH, TCP11L1, TEAD2, TEF, TENM3, TENM4, TES, TESK1, TET2, TET3,
TFAP2C, TFCP2, TFPI, TGFB2, TGFBI, TGIF1, THBD, THBS1, THNSL2, THRA, THRB, THSD7B, THUMPD3, THY1, TIMP3, TIMP4, TINAGL1, TLE3, TLN2, TLR2, TLR3, TLR6, TM4SF1, TM6SF1, TM7SF3,
TMCC1, TMCC3, TMCO4, TMEM101, TMEM125, TMEM164, TMEM204, TMEM237, TMEM238, TMEM248, TMEM268, TMEM40, TMEM52B, TMEM71, TMEM79, TMEM80, TMEM98, TMOD2, TMPRSS11D, TMPRSS13, TMPRSS2, TMPRSS3, TMPRSS4, TMSB4X, TMSB4Y,
TMT1A, TMTC2, TNFAIP2, TNFAIP3, TNFRSF14, TNFRSF21, TNFRSF25, TNFSF13, TNIK, TNIP1, TNK1, TNNC1, TNNI1, TNNI2, TNNT3, TNS3, TNS4, TOX, TOX4, TP53, TP53I11, TP53INP1, TP53INP2, TP63, TP73,
TPGS2, TPT1, TRAF3IP2, TRAF3IP3, TRAF4, TRAFD1, TRANK1, TRAPPC11, TRAT1, TRIB2, TRIB3, TRIM16, TRIM21, TRIM22, TRIM25, TRIM29, TRIM32, TRIM4, TRIM41, TRIM56, TRIM6-TRIM34, TRIM69, TRMT10B, TRPV4, TRRAP,
TRUB2, TSC22D1, TSC22D3, TSEN2, TSHZ1, TSHZ2, TSPAN1, TSPAN6, TSPYL4, TSTD1, TSTD2, TTC17, TTC3, TTC39C, TTC9, TTLL1, TTLL10, TTLL3, TUBB, TULP4, TXNIP, TXNL1, TYRO3, UBA7, UBAP1,
UBB, UBE2R2, UBQLN2, UBXN10, UBXN2B, UCN2, UGT1A1, UGT1A3, UGT1A6, UHRF2, ULK2, UNC119, UNC13D, UNC5B, UPK2, UPK3B, UPK3BL1, UPP1, URGCP, URM1, USF1, USP40, USP44, UTP25, VAMP8,
VANGL2, VASH2, VAV2, VDR, VEGFA, VEGFC, VGLL1, VGLL4, VHL, VIPAS39, VOPP1, VPS13C, VPS13D, VPS39, VPS41, VSIG10, VSIR, VWA1, VWA2, VWA8, WARS1, WASF2, WASL, WBP1, WDR11,
WDR27, WDR31, WDTC1, WFDC2, WIPF2, WIPF3, WNT10A, WNT4, WNT5A, WNT7A, WNT7B, WNT9A, WSB1, WWC3, WWOX, XAF1, XKR6, XYLT1, YAE1, YARS1, YJEFN3, YLPM1, YPEL1, ZBED2, ZBED3,
ZBED6, ZBTB34, ZBTB43, ZBTB5, ZBTB7B, ZC3H12A, ZC4H2, ZDHHC13, ZDHHC9, ZER1, ZFAND5, ZFP62, ZFYVE1, ZFYVE26, ZKSCAN1, ZKSCAN2, ZMAT2, ZMIZ2, ZMYM2, ZNF107, ZNF12, ZNF133, ZNF175, ZNF189, ZNF195,
ZNF226, ZNF253, ZNF286A, ZNF3, ZNF362, ZNF385A, ZNF394, ZNF395, ZNF410, ZNF419, ZNF426, ZNF436, ZNF44, ZNF440, ZNF441, ZNF462, ZNF510, ZNF516, ZNF532, ZNF551, ZNF552, ZNF592, ZNF608, ZNF609, ZNF618,
ZNF627, ZNF641, ZNF664, ZNF704, ZNF740, ZNF766, ZNF773, ZNF776, ZNF79, ZNF8, ZNF827, ZNF830, ZNF841, ZNF853, ZNF860, ZNF862, ZSCAN2, ZSCAN25, ZSCAN29

Down-regulated or lower (697):
SYN3 UQCRB SF3B3 WDFY2 MTO1 CFL2 CD68 RPL7L1 MEI1 PRDX3 PPME1 MPP2 PIK3AP1 CRY1 PHYHD1 ETV4 ZNF114 FYCO1 ELOC MAK16 ADAMTS1 NRK STING1 EEIG2 FXYD5
LDHA ZNF382 PWP1 ICAM1 TMT1B MICA ESYT1 POLR3B USP7 CCT3 COPS5 SMAP1 GSTM2 FOXD1 RIPOR1 UAP1 TXNDC5 PRKAA2 STARD13 LRCH1 ADAM9 ZSCAN12 BTG3 FAHD2B TDRD5
SYNCRIP TAC4 ZC3H7A FBXO17 SNRPC TSPAN14 CYP26C1 PELP1 RPS10 NME4 RND2 CREB3L2 PRKDC COCH MTHFD1 NABP1 LRP8 PAX8 TIMM22 EFEMP2 ZNF75A SALL2 MYPN CELF2 DUSP5
DLC1 PDCD5 DDX19A INHBB CGREF1 GNAO1 TMEM200A NES LIMCH1 POLR2B UBE2J1 ATP5PB TAF3 POTEI GRSF1 PGAM5 ITPRIPL1 CALB2 MAGEL2 KCNQ5 SLC16A1 NTNG2 DDX18 PDPR PGAM4
PRMT5 DKK1 WDR87 MCM4 GSTT1 SRGN RNF157 KDELR3 CYFIP2 DENND5A BTN2A2 DBI DST PSRC1 TRPC4 CCN2 PNMA3 CSPP1 CRK PAX2 DNAJC6 FBLN2 ITGA5 DBNDD2 ANKFY1
BAZ2A LAMA1 MYEOV NMT2 RAI14 GAS2L3 SPARC ORC3 TACC1 ACSL4 PPRC1 PPP2R2C ECI2 ARL6IP1 ZCCHC24 AFF3 PLAGL1 EIF5B TUBG1 GREM1 URI1 GSTM3 RIMS3 PLK2 TSPYL5
ANLN ERBIN EXTL2 PDE4A ENO1 MX2 PPP2CB CTCFL SLC25A32 AKR1E2 IL18 LIMA1 PRPS1L1 ITM2A NOTCH2 MMP1 TLCD5 NRGN SIGMAR1 HSPA4L CCNF VCL BUB1 DBNDD1 INSYN2B
GTPBP4 PCED1A AMOTL2 CCDC8 GEMIN4 SLC29A1 ERC1 LARP4B ELOVL3 ORC6 HHLA1 ADCY5 TM2D2 SHC1 GTF2H4 RPL15 GPAT4 ZNF519 GOT2 FHL2 MSN CDCA8 RDX NCAPD2 FKBP1A
SMARCD3 RARS2 MRPS5 C8orf33 LLGL1 DCLRE1B PA2G4 AMOT CCDC18 GDF6 TMPRSS4 ADAMTS6 RSPO4 UTP3 CCDC86 MAP1LC3B EMP3 ZYG11A OR2W3 CLIP3 PDLIM3 SLCO4A1 EEF1A2 MDN1 GINS3
NCAPH STIL ANKRD1 SMTN KDM1B MAP4 PRR13 C3orf18 ANXA6 MAP3K15 REC8 BAG2 CCL28 GINS4 PALM2AKAP2 PTPRN2 INTS6 POLR3G PREX1 NUP98 PIEZO2 PPP3CA CLMP MKI67 QRICH1
MEIS3 ECM1 WNK1 FERMT2 SPRYD7 GPD1L PSG9 NPRL3 ALDH1L2 YBX2 UTP4 PPIF MCM10 ACTN1 TYMS GPX3 DENND2A OSMR STAG3 SAMD4A BNIP3 ZEB2 ZNF283 CT45A10 EIF4A1
TPM2 PFAS DHCR24 ZNF667 PRAME SAP130 TUB DPH1 ZEB1 PALM APBB2 TTL GDPD5 TTF2 ANGPTL2 PCBP1 GRPEL1 DHCR7 MSLN RBMS2 PAICS IDI1 ATP5F1C RBFOX3 PTPN11
KAT6A ANKRD27 PAK1IP1 PNMA8A DPH3 CNOT1 UCHL1 UBE2T CRIM1 CSH2 IPO5 LRRK1 SEPTIN3 RBM24 POLR1B ASRGL1 AXL PSMD2 NNMT JPT1 PITPNA CS SLC43A3 GATM LMF1
STOM FGFR1 PTPRM RFPL4A SUGT1 AMPD2 ESD RPS6KL1 GYPE SRRM2 RGS14 TGM2 CNBP ITPR1 ZNF7 MRS2 TIMP1 NOP16 LARS2 SLC9A5 ZFP82 MYL9 GMNN ANAPC1 PTGES2
ARMH3 AK1 CCND1 IMPDH2 DUS2 PARVG BMP8B TSR1 POLR1A ZNF728 FAM133A IL12RB2 SESN3 TTC28 MATN2 SGO1 MYO3A NUP153 WDR77 CEP192 ANKLE1 TK1 CCDC80 OTOP2 OAT
PARP3 FCHO1 TNS1 TNXB RHOA NUTF2 PGGHG FAM216A SLITRK5 IKBIP MMS19 NT5E ZNF431 RSL1D1 FREM2 TCP11 ATP8B3 ETS1 ATG16L2 PDHB REXO2 NUDC CPNE7 DIAPH3 AP1G1
KCNIP3 MYH10 SH3PXD2A PLK1 CDIP1 MYRIP FKBP4 USO1 RAN UBXN8 FDFT1 SNAI1 CEP170 PCBD1 PTMS CKAP2 CENPT RAB3B SLC7A6 CD40 CYSTM1 GNAL TRAP1 DRC11 GGH
PYDC1 NOCT PCDHB5 ZP3 ACOX2 KATNB1 ABCB1 DDX10 MYO1E IL36R CLPB SHCBP1 IGSF1 RPS10-NUDT3 VDAC3 MCAM CDK2 SYNE3 GBE1 RAB6B ATG9B RABGGTB MUC1 VIM THOC6
SLPI CCNB1 SNCB LRRC3 LOC112694756 SNRPN OGFRL1 MAPRE2 TBX18 RAB7A WNK4 SPDL1 IGF2BP1 ALAS1 STXBP1 NUP93 FBXL7 MLF1 MAP1B OXTR SLC25A23 ANPEP USP32 TRHDE WIPF1
SACS HMOX2 VCAN TGFBRAP1 DARS2 ETV5 ZHX3 ANKRD13A POU3F3 EPB41L5 AURKA ABHD14B PDPN GABRA5 ZNF607 FANCA GNL3 COL1A1 CTPS1 CHCHD1 JAM2 NCAPD3 UGCG ITGA4 PSG4
TUBB2B FLNC ESYT3 NBPF8 HMGCS1 MAJIN ELMOD1 DFFA IGFBPL1 PTK2 SQLE CKS2 PIK3CB PLAT PRPF8 KIF2C QPRT LETM2 CSPG5 SOX1 SNRNP25 NOC3L HSPA2 ADARB1 ZNF699
CORO1C CMTM3 LYAR TUBA1C FOLH1 ANAPC7 KLF6 PROCR SEC24C GAPDH SEC14L1 PTPRD CKAP2L DTNA DCAF12L1 IL7R MYBBP1A CHRNB1 CKLF F3 MTFR1 SMIM29 H1-0 MUSK HLA-DRB1
CSPG4 RUSC2 HOXC10 HMGA1 INSIG1 RAP1GAP2 SSR3 SDAD1 SSR1 SCFD2 RTCA PRC1 CAMK2G SLFN11 BARHL2 MYRF SERPINE1 ADGRL2 MAEA ADAMTSL4 CIP2A COASY ASXL1 SH2D5 DAW1
FHOD1 HSP90AB1 CDH2 POLR3K TASOR2 HSP90B1 NLGN2 EEF1E1 LDLR PRSS21 SLC35F2 BRD2 SCML2 OXSR1 USP2 ZMYND11 NCAPG APBB1IP TMEM14C NOP56 HSP90AA1 PLTP SCD ARRB2 SOAT1
PTTG1 ZNF521 ELAC2 PTS MGLL CREB3L1 NCR3LG1 S1PR1 SLC29A2 GDI2 MOK TBC1D4 DCAF12L2 TGFBR3 NEK3 TUBB6 MLLT11 TK2 VPS36 SMURF2 DDAH1 PLCB4 TESC ROBO3 CATSPERZ
POLR2K DIPK1B RFTN1 SIAE OLFM2 ERVMER34-1 YWHAE MICU1 KPNA3 RNPS1 SCARB1 HMGB2 DNMBP GTSE1 MYEF2 SNAPC1 TFPI2 FOSL1 DUSP12 SLC6A17 MRPL30 MARCHF4 MED11 NPTXR PPFIA4
ERCC2 RASSF2 SNAP91 COPZ1 MCFD2 ARHGAP44 TLE2 NCEH1 GALNT17 AOX1 WDR62 LAYN ATP2A3 TPX2 MVD ZW10 ARL10 GPC6 MRPS9 VDAC2 RAI1 FGF13 RACGAP1 NOLC1 NFATC4
UCP2 MT1E FBN2 GFI1 DHDDS CREB5 GSPT1 DOCK5 PFKP CNTNAP1 PPY LPAR3 DEGS1 IFITM2 MEIOC CNN3 VAV1 MBIP CFAP251 ARHGEF10 CLDN11 TMEM14B
